# CPC020 VCAP 24H-paroxetine-10.0

Organism: Homo sapiens
Source: Enrichr library LINCS L1000 Chem Pert
Set type: genes differentially expressed after treatment with a drug or compound
Resource: https://clue.io/

Up-regulated or higher (64):
NTRK2, GPR161, UTP25, ASMT, PTPRB, BHLHE40, NCK2, C6orf47, ASPH, SEC61A2, IFNA2, BAIAP2, GATA4, NIPSNAP1, IL17RC, MBNL1, PLS1, ARHGEF3, CYLD, F11R, UBE2J1, CALM1, ME2, SOS2, MARS1,
ASGR1, ACSBG1, NPRL3, ARID5B, AKR1B1, NUP210, P2RY13, ZNF451, ADAMTS7, DNAJB4, ATF7IP, CAPN6, ARHGAP28, AAGAB, CLEC16A, CD84, DYNLL1, CA12, CR2, CALHM2, CCDC144A, TRAPPC6A, DNAJC9, GFAP, CEBPD,
MOG, ARFGAP2, CLCN7, ATP2A2, NOTCH1, PAFAH1B1, DBF4, CASP10, FN1, KCNJ14, BCAT1, FLT1, DSG2, BAG4

Down-regulated or lower (108):
ABHD6, ACTR5, ADAM5, ADGRE3, ADI1, ADSS2, AEBP1, AKT1, ALDH7A1, AMBRA1, AMD1, AMH, ANAPC5, ANGPT2, ANKRD12, ANO10, ANXA3, APPBP2, APRT, ARAP3, ARF6, ARHGAP26, ARL1, ARSB, ASTN1,
ATN1, ATP2B2, ATP5MJ, ATP6V1D, ATP8B2, BCL6, BEX4, BICC1, C2CD2, CCNC, CDC14A, CDC16, CDKN2D, CHML, CIAO3, CNOT4, COA1, COL5A1, COPZ1, CPNE6, CRNN, DCAKD, DEGS1, DENR, DLGAP1,
DPY19L2P2, DUSP3, EED, ESR1, FGF18, FGFR3, FOLH1, FXYD3, GABRG2, GABRR2, GAS7, GDF2, GK, GNB3, GRK3, GUCY1A2, H2AC4, HNRNPC, HTR2C, HTR3A, IKBKB, IL1B, INPP5B, KIF14, KNOP1,
LAGE3, LILRB3, NOS2, NPEPL1, NRIP3, PAFAH1B3, PIP4K2B, PLEKHH3, PLXNB2, PPARG, PRAMEF11, PRR5, PSME2, PTPN21, PTPRC, REEP4, REEP5, RRP12, SMNDC1, SNHG20, STAT5B, TAF6, TEAD3, TGFBR2, TRAM2,
TSLIG2, UBE2A, WASF3, ZNF79, ZSCAN12, ZSCAN16, ZYX, ZZEF1
